Hydroxyfasudil_NCI-H2122
Homo sapiens, Harmonizome dataset Tahoe Therapeutics Tahoe 100M Perturbation Atlas

Hydroxyfasudil perturbation in NCI-H2122 cell line (Tahoe Therapeutics)

Set type: drug perturbation
Association: gene-drug perturbation associations by differential expression of gene following drug perturbation
Measurement: gene expression by RNA-seq

Increased expression (100):
HSP90AA1, FN1, GAPDH, MAGI2, BTBD9, HSP90B1, FNDC3B, SMAD3, HMGA2, DTNA, ATXN1, SPTBN1, ERBB4, MT2A, SLC38A2, PLOD2, VEGFA, EGFR, HSPA5, NAV1, HELZ, ARHGAP5, LDHA, NAV2, KDM4C,
SPDYA, ZFAND3, LIMS1, HSP90AB1, TBC1D22A, SEC31A, HIVEP2, KDM3B, DCBLD2, ZMYM2, ELL2, ZBTB20, P4HB, SNX13, SMYD3, GPATCH2L, GPC6, PIBF1, PPFIBP1, ESYT2, ASAP1, AKT3, GBE1, RABGEF1, MLLT3,
AP1G1, RAPGEF6, TMEM165, EIF3H, HNRNPA1, TM9SF3, ENO2, IPMK, CHD9, COPB1, TENM3, INHBA, TBL1XR1, PHTF2, RBM33, PAN3, RPL15, SIPA1L1, ABTB2, PPP3CA, CORO1C, ATP13A3, DIAPH2, NOP58, CSDE1,
RAD51B, CD44, SEM1, DST, ABL2, RBPJ, CCSER1, RPS6KC1, ARHGAP32, DNAJC5, TNFAIP8, ADAM10, CD163L1, RPS3, BHLHE40, UBE2O, TRIO, UBE2E2, CAMTA1, COG5, NFIA, PARP14, EIF3E, KLF10, NRIP1

Decreased expression (100):
LMO7, IFIT2, NR3C1, BACE2, FTL, ATOSA, MAP4K4, B4GALT5, LAMB3, SVIL, MGAT5, CEACAM5, PTMA, KDM6A, MDM2, ERC2, TXNRD1, TMSB10, ASPH, SNX9, GRB10, SRPK2, MYO1E, IFIH1, CEACAM6,
NPTN, PTPN12, SEMA3A, MUC16, IFIT3, DSCAM, SLC7A2, GPCPD1, RBM39, SPAG9, NPEPPS, H3-3B, SLC38A1, TAX1BP1, PITPNC1, ZC3HAV1, DICER1, RPS24, ANXA2, RB1CC1, KATNBL1, SSH2, IGFBP3, SYNE2, ACVR1,
ITGA2, PABPC1, S100A6, CPEB4, ACSL3, AFF4, RPL35A, ARID4B, SEMA3C, FAM107B, PTPRM, ITGB1, IQGAP1, ABHD17C, NPC1, CYP1B1, TRA2A, PLAUR, ATP2C2, CEMIP, YWHAZ, OGA, PICALM, MAP4K5, JUN,
USP3, RBFOX2, CTNNA1, FHIP1A, ZNFX1, FOXO3, TNPO1, RBM47, GCLC, HSPA9, GNA13, CD2AP, UBC, RPL12, HIBADH, XPO1, CANX, CSNK1A1, JMJD1C, MEF2A, DENND4A, LGALS3, MIS18BP1, TMSB4X, RAB3GAP1
